Set: Melanomas Pre Mapki Treatment GSE75313 6
Species: Mus musculus
Database: Enrichr library RNAseq Automatic GEO Signatures Mouse
Study: GSE75313
Set type: genes differentially expressed between conditions of a GEO RNA-seq study

Up-regulated or higher (250):
Abhd13 Acsl3 Adam8 Adamtsl1 Alas1 Aldh1l2 Ank1 Ankrd9 Ap5z1 Areg Arid3b Arl8a Asb1 Ass1 Atp8b1 B4galt7 Bcat1 Bcl10 Brsk1 Btc C2cd2l Cacng3 Cadm4 Capn5 Cbarp
Ccdc149 Ccdc80 Cdr2l Cdyl2 Ceacam1 Cgref1 Chl1 Clip2 Cmbl Cmip Cnksr3 Col1a1 Col6a2 Col7a1 Cpe Crip2 Crlf1 Cry1 Csdc2 Csnk1g3 Cxxc5 Dhcr7 Dlg4 Dlx2 Dnaja4
Dtx2 Dusp4 Eaf1 Efnb1 Egr2 Egr3 Eif2s3y Eif4g3 Emb Eml5 Enox1 Fam20c Fbln2 Fbn2 Fem1b Fgf3 Fhdc1 Flt1 Fmnl2 Fmod Fndc3b Foxs1 Frmd4a Gdi1 Gfpt2
Gfra1 Ggct Gm10163 Gm11662 Gnb4 Gpat4 Gper1 Gpt2 Gramd1a Gramd1b Greb1 Gse1 Hbegf Herpud1 Hhipl1 Hid1 Hmgcs2 Hmgxb3 Hnrnpll Hyou1 Iffo2 Ifngr2 Ighv1-82 Ighv5-17 Igkv14-111
Igkv17-127 Igkv3-12 Il10 Ipo4 Itga2 Itga6 Itgb3 Itpripl2 Ivns1abp Jam3 Kcne4 Kcnj12 Kcnk3 Kctd13 Kdm5b Kdm6b Kif3c Klrb1a Mafa Lasp1 Lgr6 Lrfn4 Lrp5 Lrrc75a Lypla2
Man1c1 Map2k1 Map4k3 Marchf6 Mboat7 Mcam Mdga1 Metrnl Mier2 Mink1 Mllt11 Mmp14 Msi2 Mtcl1 Myo1e Myo9b Ncmap Ncor2 Nedd4l Ntn5 Nwd2 Omp Orai1 Osbpl6 P3h1
Pate1 Pdgfa Phlda2 Pja1 Plat Plekhg5 Plekhh2 Pnck Pomgnt1 Ppard Ppp1r18 Prkacb Prkg2 Prkx Prokr1 Pthlh Ptpn1 Ptpn12 Ptprg Ptx3 Pxdn Pxn R3hdm4 Rab15 Rab6b
Rad54l2 Rap1gap Rasa1 Rasgrf1 Rhbdf1 Rhbdf2 Rhoq Rin2 Rnf149 S100a16 S1pr2 Scg2 Scml4 Sdc1 Sec11c Sec24b Sema6d Sema7a Serpinh1 Sh2b3 Shc2 Sipa1l2 Slc12a4 Slc20a1 Slc26a2
Slc35a2 Slc39a6 Slc41a1 Smad3 Smox Socs2 Socs5 Sod3 Sox2 Sox5 Specc1 Stc1 Stx1b Syn1 Synj2 Syt13 Syt5 Tbx3 Tcaf1 Tcf7 Tcf7l1 Tead4 Tecpr1 Tgfb1 Tgm2
Tmc6 Tmed3 Tmem185b Tmem38b Tmem63b Tnfsf9 Tnni1 Trabd2b Trp53bp2 Tulp3 Ubr2 Usp24 Utp4 Wdfy1 Wfdc1 Wnt7b Wtip Xbp1 Zbtb10 Zfp276 Zfp703 Zswim4 Zswim6 Zswim8 Zwint

Down-regulated or lower (250):
4930522L14Rik, A930004D18Rik, Acp3, Adi1, Akr1c14, Alas2, Alms1, Amer1, Amot, Angpt1, Anln, Apcdd1, Arhgap11a, Asph, Aspm, Aspn, Atad2, Aurkb, Bard1, Bbs7, Bcap29, Birc5, Brip1, Bub1b, Calcb,
Cbx5, Cc2d2a, Ccdc150, Ccdc18, Ccdc181, Ccna2, Ccnb1, Ccnb2, Cdan1, Cdc20, Cdc25c, Cdca2, Cdca7l, Cdh26, Cenpe, Cenpf, Cenpn, Cenpp, Cep15, Cep20, Chaf1b, Chd3, Chmp1b2, Cip2a, Ckap2,
Ckap2l, Clec2d, Cntln, Cpne3, Ctps2, Dek, Depdc1a, Dhfr, Diaph3, Dkk2, Dlgap5, Dtd1, Dtl, Dync2i1, Ect2, Eeig2, Ehbp1, Enox2, Epb41, Nbl1, Epb41l3, Esco2, Fanci, Fat4, Fbxo5,
Fign, Flrt2, Fmn1, Fn3krp, Foxo3, Fstl1, FUT10, Fzd2, Gabpb2, Gas1, Ggh, Gli3, GM10717, GM10722, Gm15387, Gm15501, Gmnn, Gnao1, Gpr165, Gpsm2, Greb1l, Gxylt2, Gypa, Haus4, Hba-a2,
Hbb-bs, Hbb-bt, Hebp1, Hmgb1, Hmgb2, Hmgn2, Hmmr, Hoxd9, Htra1, Ide, Idh1, Ift74, Il6ra, Iqgap3, Itga7, Kansl1l, Kif11, Kif14, Kif15, Kif20a, Kif20b, Kif22, Kif23, Kif4, Kitl,
Kiz, Knstrn, Krcc1, Lancl2, Larp7, Lhfpl2, Lig1, Lrrc17, Lrrcc1, Lrrk1, Maoa, Map3k20, Mastl, Matcap2, Matn2, Mccc2, Mcm5, Mcm6, Mdc1, Meis2, Melk, Met, Mier1, Mki67, Mn1,
Mns1, Mov10, Mpv17, Msh2, Myl12b, Ncapd2, Ncapg2, Ncoa2, Ndc80, Nek2, Nek6, Nr1d2, Nr3c1, Nrk, Nuf2, Nusap1, Ogfrl1, Olfml2b, Osr1, Pabir2, Pcdh17, Pclaf, Pdlim2, Pimreg, Plxna2,
Pmf1, Pofut1, Poglut3, Pold1, Pole, Ppp2r3a, Prc1, Prim2, Prr11, Rab11fip2, Rab32, Rab7b, Racgap1, Rbm43, Rcbtb2, Rdh10, Resf1, Rflnb, Rgl1, Rps12-ps3, Rsrc1, Sack1d, Sapcd1, Scml2, Septin10,
Sertad4, Sesn3, Sgo2a, Sh3bgrl, Shcbp1, Skida1, Slc4a1, Smc2, Smc4, Smc6, Snca, Spc24, Sptssa, Sri, Srl, Stmn1, Suclg2, Sytl4, Tacc3, Tbc1d2b, Tcea3, Tenm4, Tent5b, Tfdp2, Thbs3,
Timeless, Tk1, Tmem126b, Tmpo, Tpx2, Trim37, Trim56, Trmt2b, Trps1, Tubgcp2, Tuft1, Uevld, Uhrf1, Usp1, Vmn1r43, Vsig10, Wnt10b, Wnt5a, Ypel1, Zc2hc1a, Zfand4, Zfhx4, Zfp1008, Zfp277, Zfp65
